Set: BF-77-FT23_1uM
Species: Homo sapiens
Database: Harmonizome dataset NIBR DRUG-seq U2OS MoA Box Gene Expression Profiles
Description: Dose=1uM, trans-Ned 19, Nicotinic Acid Adenine Dinucleotide Phosphate (NAADP) Antagonists targeting TPCN1, TPCN2 (Novartis, 1427628)
Link: https://pubchem.ncbi.nlm.nih.gov/compound/1427628
Set type: drug perturbation
Association: gene-drug perturbation associations by differential expression of gene following drug perturbation
Measurement: gene expression by RNA-seq

Increased expression (2):
- MYL2 (myosin light chain 2)
- RPL28 (ribosomal protein L28)
